Organism: Homo sapiens
Source: Enrichr library LINCS L1000 Chem Pert
Set type: genes differentially expressed after treatment with a drug or compound
Resource: https://clue.io/

Up-regulated or higher (39):
- AIM2 (absent in melanoma 2)
- APLP2 (amyloid beta precursor like protein 2)
- ATP1B1 (ATPase Na+/K+ transporting subunit beta 1)
- ATP6V0E1 (ATPase H+ transporting V0 subunit e1)
- CCN1 (cellular communication network factor 1)
- CDKN1A (cyclin dependent kinase inhibitor 1A)
- CENPU (centromere protein U)
- DDB2 (damage specific DNA binding protein 2)
- DTL (denticleless E3 ubiquitin protein ligase adapter)
- EGR3 (early growth response 3)
- EIF5A (eukaryotic translation initiation factor 5A)
- FLNB (filamin B)
- FOSB (FosB proto-oncogene, AP-1 transcription factor subunit)
- GPX7 (glutathione peroxidase 7)
- H4C3 (H4 clustered histone 3)
- HOXC6 (homeobox C6)
- IFI27 (interferon alpha inducible protein 27)
- IFI6 (interferon alpha inducible protein 6)
- ISG15 (ISG15 ubiquitin like modifier)
- ITPR3 (inositol 1,4,5-trisphosphate receptor type 3)
- KLF10 (KLF transcription factor 10)
- LGALS3BP (galectin 3 binding protein)
- MYBL2 (MYB proto-oncogene like 2)
- NPTX2 (neuronal pentraxin 2)
- PDGFC (platelet derived growth factor C)
- PEG3 (paternally expressed 3)
- PSMB8 (proteasome 20S subunit beta 8)
- PSMB9 (proteasome 20S subunit beta 9)
- RPL37A (ribosomal protein L37a)
- SERPINA1 (serpin family A member 1)
- SFN (stratifin)
- SIK1 (salt inducible kinase 1)
- SPATA20 (spermatogenesis associated 20)
- SRC (SRC proto-oncogene, non-receptor tyrosine kinase)
- TAP1 (transporter 1, ATP binding cassette subfamily B member)
- TM4SF1 (transmembrane 4 L six family member 1)
- TNFRSF10B (TNF receptor superfamily member 10b)
- TSPAN4 (tetraspanin 4)
- TXNIP (thioredoxin interacting protein)

Down-regulated or lower (43):
ACSL1, AURKA, CAST, CGA, CHAC1, CRISP3, CYB5A, DDX21, ENOSF1, FABP4, FBL, GAL, GLUL, GRB7, IGHM, IGKV4-1, KIF20A, LCN2, LPAR1, LTF, MGLL, MMP7, MYC, NOP16, PCDH9,
PLAAT3, PLK1, POLR1D, POLR2I, POSTN, PSAT1, PTGS2, PUM3, PYCR1, RARRES1, RSL1D1, S100A12, S100A9, S100P, SCD, SLPI, SORD, TMEM147

Gene set: LJP006 HT29 24H-mitoxantrone-0.37
